# ELF2

Organism: Homo sapiens
Source: Harmonizome dataset CM4AI KOLF21J CRISPRi Gene Perturbation Atlas
Set type: gene perturbation
Association: gene-gene perturbation associations by differential expression of gene A following perturbation of gene B
Measurement: gene expression by RNA-seq

E74-like factor 2 (ets domain transcription factor).  (NCBI Entrez Gene Database, 1998)

Increased expression (229):
SLC22A10, SERPINA11, CX3CL1, NXPH4, AKR1C2, DGAT2L6, TIRAP, TM4SF20, CLEC19A, GJB1, NPPB, SCGN, SLC5A7, PRLHR, LAPTM5, UPK3A, PDE6C, TXLNB, HTR6, FGF21, EQTN, CARD18, LRRC56, PAX7, ATG4A,
ITIH2, HAND1, SLC22A6, SPAG6, NKD2, SOST, SPDEF, ANXA2R, RSPH1, DDX28, OR1D2, GFAP, MFAP4, SLC39A4, GFI1, RFPL2, BIRC3, LOC124901872, ZNF556, CLEC5A, AMPD1, LOC124909439, NECTIN4, PCDHGA9, FAM13C,
RAG1, CD300LF, OR1K1, MYH2, LDB3, C1QTNF9B, STING1, LOC112694756, CPLANE2, COXFA4L3, SPMIP9, C1orf232, PRRT1B, C17orf113, H3-7, TMEM270, DUSP29, DIPK1C, ACSL5, TSPAN8, OR2L2, NAV1, TBX5, TBX3, OR2AT4,
NXPE1, PRB2, FOXD1, LOC390937, RASAL3, NPFF, TACR2, ZNF705A, HNF1B, DLK1, BEST3, WNT9B, GPR82, OR2D3, SASH3, UTS2, DNMT3L, CALML6, LCN9, KLF1, ADAM8, POLR3G, CDH10, APOC4, ALOXE3,
SERPINA5, ISLR, GCOM1, KCNS1, ZMYND10, SPRN, PCDHGB5, DYDC1, CST6, EFCAB3, DQX1, FATE1, MAMDC4, IL1B, KLK11, QRFP, TYR, POU4F1, SERPINB2, HPGDS, CNGB1, TTC24, ZNF831, GOLGA8N, RGS8,
AKR7A3, COL6A5, KLK6, TBX1, HK3, MAP6, KCNV1, MESP1, TAPT1, PRH2, FNDC8, ERP27, CARNS1, KCNK16, MMP13, NAT16, GREM1, STMND1, DDX4, TEX38, ABCA10, OR14A16, TMEM86A, TGM1, DBH,
LY6G5C, NPC1L1, AGBL4, AHSG, TMPRSS13, CD86, DRC10, PLPPR3, CLCN7, LRRC40, DNAJC15, CACNA1C, AKAP3, C19orf73, KLRD1, CACHD1, MAGT1, PARP12, ZNF555, SLC35C1, ZBTB49, CKMT1B, SLC22A1, FKBP1B, NMRK1,
HEXIM2, STC1, CCDC6, MSS51, KDM1B, TMEM204, GABARAPL1, ULK4, DDX19A, FZD6, HSP90AB1, UNC79, IL7, GLRA2, FAM78B, NPIPA1, TMEM14C, PAF1, YES1, MYBL2, KIF6, BET1, PRDX6, ZNF23, TMTC1,
PDIA6, GALNT12, AK4, CAPN13, TEFM, CXCL3, HAUS7, CLMB, TMEM248, SLC8A1, PLPP1, FER1L5, SLC2A12, MTCP1, CCDC97, LUC7L3, TIMM22, APELA, PPA2, C3orf49, HORMAD2, VSTM1, GAB3, ECT2L, HGD,
ANKRD18A, ATP6V1C2, RNF149, TMEM260

Decreased expression (121):
C2CD4C PABIR2 ZNF589 PLK4 OVCH1 CALB2 CFAP58 PCDHA9 C5orf47 TCF25 ADAM28 YAF2 FBXO43 COL9A1 AKAP14 NCF2 KCNIP2 KHDC4 GNL1 IRF9 CTNNA3 SYT6 PTX3 PPP1R3C PCDHB12
HPCAL4 MAPK8IP2 SLC28A2 IFI16 CD68 CIITA WEE2 KLLN SACK1A ACY3 SLC26A7 ZNF619 TLR5 PLEKHG7 CFAP144 H2BC1 FOXN4 HTR1B DNAI7 PGLYRP1 RAD51AP2 KCNA3 ZAN ABHD1 DRD3
A3GALT2 TAFA3 EMP3 MUC4 PLK3 BTG2 DBR1 SNX14 OAF NUP214 UFSP1 MMADHC SIRAL2 COX14 ITGA7 CPXM1 CSGALNACT1 NR1H2 GNAZ HS3ST2 FTL CERS2 ZNF597 CFAP91 TEX11
ZSWIM6 TUNAR TAOK3 FBXO25 ISG20L2 APRT LEO1 PATZ1 ZMYM4 ZNF836 GGACT FOXI3 UROS LARS2 PALLD TBC1D13 TTC23L FSD1 CEP15 P2RX4 CUTC RIT2 COMMD7 PPP1R1C NUCB1
SLC27A4 CATSPERD SMC1B ZNF564 LRP1B OTUB2 DOCK1 LIFR ZNF792 HSD17B3 ECI2 SLC25A13 BCCIP ANKRD24 CITED4 MOSPD1 RNF138 ACOX1 NOL12 SLC25A29 THOP1
